Set: Dna Meiotic Immunoglobulin Class-Switching GSE99121 1
Species: Mus musculus
Database: Enrichr library RNAseq Automatic GEO Signatures Mouse
Study: GSE99121
Set type: genes differentially expressed between conditions of a GEO RNA-seq study

Up-regulated or higher (250):
Evl, Xlr4c, Arhgef16, H2bc8, GM42742, Gm21773, Elavl3, Mid2, C1qtnf7, Gstm7, Tnnt2, RP23-234F23.1, Gm2026, Arhgap17, Ntn1, Gm29644, Cyp26b1, Ccn1, Ccdc125, Smo, GM28285, Ccnb3, Sall4, Pate6, Snx11,
Fam171b, Nfe2l2, Ywhaq-ps3, Ndrg1, Usp13, Grm6, Gm16464, Jade2, Tmtc1, Pnma6e, Lrrc3, Tbc1d2b, Cib4, Zfp7, Cyp2j9, Tmed2b, Vps35l, St14, Mylk, Ints5, Npepl1, Galnt11, Epha8, Wnt11, Snx8,
Ppp1r15a, Dusp8, Gm14632, Lamb1, Gm7929, Rnf227, Gm6089, Irag1, Slc38a5, Slc5a6, Gm13163, Fmo4, Gm5898, Cnn2, Gm21149, Gm28036, Timp3, Slc38a7, Tet1, Myl9, Csrp1, Peak1, Dag1, Fos, Myh11,
Iho1, Gm17235, Scn8a, Otof, Tktl1, Ptch1, Nrep, Igf2bp1, Ube2v1, Evc2, Adcy7, Klf7, Rint1, Acp7, Col4a3, Gm8185, Asphd1, Nfix, Gm21898, Rasl11a, Zfp710, Drc1, Tex19.1, Dnmt3b, Gm27014,
Napepld, Txndc11, Msantd3, Gm28635, Lypd6, Pmaip1, Slc46a1, Tpm1, Rnf43, Col6a2, Gm10147, H3c8, Intu, Slc22a6, Prtn3, Ttc3, Musk, Cldn19, Speer1g, Zmynd8, Pcdh18, Pdgfb, Dnajc6, Rassf5, Kif13a,
Slc35d2, Nr2f2, Gm14514, Ccdc141, Steap4, Palb2, H2-Q2, Hjurp, Vgll4, Depdc5, Nkx3-1, Usp27x, Sema3c, Adamts4, Gm13835, Gm9013, Gm10146, Gm8242, Smug1, Dnajc5g, Pus7, Wipf3, Chad, Lcat, Elapor2,
Zfp114, Brd4, Nrbp1, Prmt2, AC244694.1, Gm6560, Kcnt1, Gm12392, Zfy1, Zbtb16, Gm13238, Slc26a6, Dok4, Zfp553, Peg10, Bdh2, Gjc1, Arhgap32, Gm10096, Ntsr1, Trp53, Mcam, Cables2, Prrx2, Speer4a3,
Pcdhgb4, Tagln, Foxr1, Myh6, Enho, Auts2, Nanp, Stoml3, Gm37240, Mpdz, Slc25a53, Gm2420, Amigo2, Egr1, Zdhhc2, Ngdn, Asphd2, Ccnd2, Tet3, Gm15387, Pcdhga6, Ccn2, Gcat, Fhl3, Setd6,
Sncb, Slc15a2, Ppp1r3e, Gm14239, Gm36998, Nkx1-2, Gm1818, Cdk14, Adam22, Gm14569, Gm20911, Cldn20, Ifi30, Gm21122, Plcg1, Pcdhgb7, Kcnh3, Ofd1, Gm20902, Mrpl33, Kdm1b, Lrrc8d, Plat, Gm28840, Gm11545,
Itga8, Acaca, Acta2, Btg2, Synm, Cnn1, Gm26746, Zyg11a, RP24-83E15.4, Dnajc22, Irs2, Abcb8, Ptpn12, Zfa-ps, Parp9, Zfp532, Ftl1-ps1, Gstp1, Esyt1, BC067074, Trpc1, RP24-152F23.1, Mtus1, Haus3, Pygo1

Down-regulated or lower (250):
Lsm7, Rfk, Cnih2, Gm3629, Gm4459, Samt1, Pabir3, Crip2, Pfkfb1, Gm10647, Defb11, Dynlt5, Hsd3b1, 4933402D24Rik, Gm21815, Cimip2c, Slc7a6os, Rem2, Gm12896, Jund, Gm8860, Klrg1, Tspan1, 4933427G23Rik, Antxr2,
Or14j6, 4933405O20Rik, Gm29740, Gm10220, Shisa2, Gm20811, Pagr1a, Ccl8, Sardh, Rgl3, Gm8891, Zfp354b, Actrt1, Litafd, Gm9392, Gm12005, Gipr, Crtap, Clca3a1, Macrod1, Lrrc10b, Sema3e, Cyp11a1, Ramacl, Gm20906,
P2rx3, Rnf138, Gm12435, Egfem1, Or14j7, Gm44133, Zdhhc19, Asb9, C8a, S1pr5, Dpp6, Poln, Zfp957, Gm8324, Mrpl32, Babam2, Gm7732, Nup160, Dock2, Teddm2, Gm9887, Fhl5, Cldn34b3, Gm6647, Nicol1,
Speer1b, Gm29178, Gm9970, Igkv4-63, Gm20605, Fbxl13, Speer1k, RP23-402O17.1, RP24-388A6.3, Nkain4, Gm30638, Ccdc146, Ide, Parvg, Pou2af1, Cpxcr1, Fmn2, Capza1b, Prss51, Gm14150, Usp49, Cd1d1, Abca6, Gm14388, Gm29755,
Rdh5, Nat8l, Trim54, Zfp558, Tent5a, Znrf4, Gm7882, Gucy2d, Sec14l3, Gm6465, Gm28211, Fam229a, Spta1, Gm28952, Cacng8, Lgals12, Ube2g2, Cst8, Ppm1f, Gm12751, 4930544D05Rik, Gm29149, Tbx19, Rpl29-ps2, Gm29218,
Speer1i, Tgm7, Bpifa3, RP23-99B10.5, Adh1, RP23-324B16.3, Or51a42, Zcchc13, Speer4f2, Gm4868, Tnfrsf9, Dzank1, Aldh3b2, Trbc2, Fgf20, Tpte, 1810049J17Rik, Gm21333, Ppef1, Slc25a46, RP24-235C16.1, Prxl2c, 5430401F13Rik, Il17b, Speer3,
Ctag2, Speer4a1, Gm8924, Faiml, Gm21663, Dennd10, Col14a1, Dusp2, Gm17019, Aldh1l1, Abi3, Trdn, Ssxb3, 1700024J04Rik, Serpinb7, Spaca5, Lhfpl3, Ypel4, Gm8539, Aqp12, Clec4a4, Thrsp, Fdx1, Gm12895, Speer1n,
9330182O14Rik, Cdkn3, Ccdc110, Slamf1, 4921517D22Rik, Gm15710, Slc43a3, Samt1b, Gm20936, Ccdc28a, Adam20, 1700003F12Rik, Gm16445, Dnajc2, Dbf4, Serhl, Scand1, Ift57, Dctn6, Gm7745, Speer1a, A730061H03Rik, Gpr61, Gm44524, Gm38697,
Gm7358, Paip2, Gm5174, Zfp759, Apln, Cacna1a, Gria1, Trp53i11, Pdcd5, Acnat2, 1700022A21Rik, Defb15, Gm13878, Tex13a, Gm11633, Prxl2b, Marchf11, Ube2v2, Gm4742, Pou6f2, Btbd35f6, Gm19243, RP23-253I14.4, Ano2, Prss37,
Nos3, Sugct, Rab11b-ps2, Gm28158, Zfp593os, 9330132A10Rik, Gm26920, Gdf1, Mvb12a, Adgrf3, Speer4b, Rep15, Or14j8, Hpd, Gm12715, Rbmxl2, Gm7361, Gphn, Creb3l3, Dpysl5, Kif28, 4930448K20Rik, Fam204a, Sac3d1, Rp2
